17beta-estradiol_mouse_cervical tissue_GSE46890_ligand:118
Mus musculus, Enrichr library Ligand Perturbations from GEO

Study: GSE46890
Set type: genes differentially expressed after treatment with a ligand
Resource: http://www.ncbi.nlm.nih.gov/geo/

Up-regulated or higher (402):
Gpr15lg, Coxfa4l3, Ablim3, Acod1, Adam8, Adamts4, Adgrf1, Adipoq, Agt, Amtn, Angptl4, Angptl7, Ankk1, Anxa1, Aoah, Aoc1, Apobec1, Apod, Aqp8, Arhgdib, AW112010, B4galnt2, BC023105, BC037156, BC048546,
BC100530, Bcl2a1a, Bcl2a1c, Bcl2a1d, Bmp8a, Bst1, C1qb, C1qc, C4a, C5ar1, C6, Ca4, Calb1, Cbln1, Ccl12, Ccl17, Ccl2, Ccl22, Ccl3, Ccl5, Ccl7, Ccl8, Ccr1, Ccr5, Ccr9,
Ccrl2, Cd109, Cd14, Cd163, Cd226, Cd274, Cd300lf, Cd38, Cd3e, Cd3g, Cd53, Cd69, Cd72, Cd74, Cd86, Cda, Cdh17, Cdh19, Cdhr5, Ceacam10, Chi3l1, Chil3, Ciita, Clca1, Clca2,
CLCA4, Clca4a, Cldn4, Clec10a, Clec2h, Clec4a1, Clec4a3, Clec4d, Clec4e, Clec5a, Clec4n, Clec7a, Clrn3, Clstn2, Clu, Cmah, Cntn1, Coch, Col17a1, Cpe, Csf3r, Ctss, Cwh43, Cxcl10, Cxcl11,
Cxcl13, Cxcl15, Cxcl2, Cxcl3, Cxcl5, Cxcl9, Cxcr2, Cxcr6, Cybb, Cyp2c55, Cyp2e1, Cyp3a13, Defb1, Defb14, Dmbt1, Dnase1l3, Dsg3, Duoxa2, Dusp5, E2f8, Ecm1, Enpp2, Epha2, F10, Fam107a,
Fam13a, Fbln2, Fcer1g, Fcgr1, Fcgr4, Fezf2, Fkbp5, Foxa1, Fpr1, Fpr2, Fyb1, Gadd45b, Gbp11, Gbp2, Gbp4, Gbp5, Gclc, Ggta1, Gimap3, Gjc3, Glul, Cd300ld5, Gm12250, Gvin2, Gm4841,
Iigp1c, Cstdc4, Gvin-ps3, Gvin4, Muc21, Gp2, Lilrb4b, Gpa33, Gpnmb, Gprc5a, Grem2, Gsdmc2, Gsdmc3, Gsto1, Gvin1, Gk, H2-Aa, H2-Ab1, H2-DMa, H2-DMb2, H2-Ea, H2-Eb1, H2-K1, H2-L, H2-M2,
H2-Q6, Hao2, Hbegf, Hcar2, Hdc, Hp, Hpgds, Hsd11b1, Hsd17b2, Icam1, Icos, Ido1, Ifi202b, Ifi47, Ifitm1, Igfbp2, Igsf6, Iigp1b, Il1a, Il1b, Il1r2, Il1rn, Il20ra, Il2ra, Il2rg,
Il33, Il7r, Inhba, Irf1, Irgm1, Irgm2, Irx1, Irx2, Itga8, Itgb6, Itlnb, Jdp2, Kap, Kcne3, Kcnj15, Kcnj16, Klk1, Klk1b21, Klra2, Kmo, Kng2, Krt20, Krt23, Krt4, Kynu,
Lair1, Lbh, Lgals6, Lgi2, Lilrb4a, Liph, Lipn, LOC100048884, Lpo, Lrat, Lrg1, Lrrc19, Ltf, Ly6g5b, Ly6i, Ly86, Lypd8, Mal, Mep1a, Mgat4a, Mgat4c, Mgl2, Mlip, Mmp12, Mmp7,
Mmp8, Mrgpra2a, Mrgprb2, Mrgprb3, Ms4a6d, Ms4a8a, Muc13, Muc2, Muc17, Mup2, Mup20, Mup3, Mup4, Mup6, Mup7, Mxd1, Myl4, Nfkbiz, Nlrc5, Nlrp10, Nlrp3, Nos2, Nox1, Nppc, Nr1h5,
Ca1, Olfm4, Or13a27, Olr1, Oxtr, Pck1, Pdk4, Pdzk1ip1, Pglyrp1, Pglyrp4, Pilra, Pla2g2d, Plat, Plaur, Plbd1, Pld4, Plek, Plet1, Ppbp, Ppl, Prss22, Prss27, Prss32, Psca, Ptgs2,
Ifi209, Reg4, Rnase2a, S100a3, S100a8, S100a9, Saa3, Samhd1, Samsn1, Satb2, Scel, Scimp, Scin, Sectm1b, Serpina3f, Serpina3h, Serpina3n, Serpinb12, Serpinb6b, Serpinb9, Serpinb9b, Serpinb9e, Serpinb9g, Serpine2, Sfrp2,
Siglech, Slc11a1, Slc15a3, Slc16a12, Slc26a3, Slc26a4, Slc26a9, Slc5a1, Slc5a8, Slc6a14, Slc7a11, Slco1a5, Slco5a1, Slfn1, Slfn4, Snap25, Snord116, Spink1, Spp1, Sprr2b, Sprr2d, Sprr2e, Stat1, Steap4, Stfa1,
Stfa2, Sult1b1, Sval1, Sycn, Tac1, Tap1, Trgv4, Trgv6, Tff3, Tgtp1, Thbs1, Thbs4, Themis2, Thy1, Tinag, Tiparp, Tll1, Tlr13, Tlr5, Tlr8, Tm4sf20, Tmc5, Tmc7, Tmem100, Tmem236,
Tmprss11e, Tmprss11f, Tmprss11g, Tnf, Tnfaip2, Tnfaip3, Tnip3, Tns4, Trem1, Trem2, Trgv2, Trim15, Trp53inp2, Tuba8, Ugt2b34, Uox, Upp1, Urah, Vdr, Vip, Vnn1, Vsig4, Wfdc18, Zbtb16, Zbtb8b,
Zc3h12a, Zg16

Down-regulated or lower (198):
Zfas1, Ecrg4, Cfap95, Tmem45a2, Zfp979, Fads2b, Abca12, Acta1, Actc1, Actg2, Adgrg7, Ak5, Akr1c18, Akr1c19, Aldh1l2, Aox3, Arhgef38, B130024G19Rik, BC048679, Bche, Bmf, Aadacl2fm1, Cacna1c, Calm4, Casq1,
Cdkl1, Cdsn, Cfi, Cftr, Chrdl1, Chrdl2, Clca1, Clec11a, Cndp1, Cndp2, Cnksr2, Col14a1, Col1a1, Col1a2, Col3a1, Col6a6, Cpa3, Cpa4, Cpz, Crct1, Ctla2a, Ctla2b, Cttnbp2, Ctxn1, Radx,
Defb4, Dmrta1, Dnase1l2, Dsc1, Efcab3, Efhb, Egfl6, Elmod1, Elovl4, Enpp3, Ephx4, Etnppl, Fam124b, Fam20c, Fmod, Fndc1, Fndc9, Fstl4, Fut9, Gcnt3, Nat8f6, Gm11992, Ighv3-6, Eif1ad7, Gpr83,
Gria3, Gria4, Grpr, Gsdma, Gstt2, Hmga2, Hs3st5, Igfbp5, Igk-V1, Igkv1-117, Igkv6-20, Igsf9b, Il36rn, Islr, Jazf1, Kcnq4, Kctd4, Klhdc7a, Klhl4, Klk7, Kprp, Krt16, Krt76, Krt78, Krt9,
Krtap3-3, Krtdap, Lce1a1, Lce1c, Lce1d, Lce1e, Lce1g, Lce1h, Lce1i, Lce1k, Lce1l, Lce3a, Lce3b, Lce3c, Lce3f, Ldb2, Loricrin, Lrrc26, Ly6g6c, Mdga2, Mfap5, Mir10b, Mir145a, Mir181a-2, Mir181b-2,
Mir377, Mir382, Mirlet7c-1, Mogat1, Msx2, Mt4, Mug3-ps, Mug1, Myo3b, Naip7, Ncr1, Ca2, Nrk, Oas2, Or4k52, P2ry14, Pla2g2e, Pla2g4d, Pln, Porcn, Ppil6, Ppp1r14a, Prap1, Prune2, Ptpn5,
Pycr1, Rbm24, Rnf128, Rorb, Rptn, Rspo3, Sdr16c5, Sdr16c6, Serpinb3a, Serpinb3b, Serpinb3c, Serpinb7, Slc16a14, Slc16a4, Slc23a1, Slc24a3, Slc26a7, Slc2a4, Slc38a4, Slc39a2, Slc40a1, Slc60a1, Slitrk3, Slurp1, Smarca1,
Snord118, Snord52, Sox17, Speer8-ps1, Sphkap, Spink12, Spock2, Srpx, Sv2a, Syndig1, Synpo2, Tet1, Tff1, Tgm5, Them5, Trhde, Trpc6, Trpv6, Tshr, Tspan2, Unc5cl, Uts2, Wnt16
